Pimozide_HepG2/C3A
Homo sapiens, Harmonizome dataset Tahoe Therapeutics Tahoe 100M Perturbation Atlas

Pimozide perturbation in HepG2/C3A cell line (Tahoe Therapeutics)

Set type: drug perturbation
Association: gene-drug perturbation associations by differential expression of gene following drug perturbation
Measurement: gene expression by RNA-seq

Increased expression (100):
- FN1 (fibronectin 1)
- IGF2 (insulin like growth factor 2)
- SLC38A2 (solute carrier family 38 member 2)
- SERPINA1 (serpin family A member 1)
- DCBLD2 (discoidin, CUB and LCCL domain containing 2)
- PLOD2 (procollagen-lysine,2-oxoglutarate 5-dioxygenase 2)
- AKAP12 (A-kinase anchoring protein 12)
- SAMD4A (sterile alpha motif domain containing 4A)
- SPTBN1 (spectrin beta, non-erythrocytic 1)
- EEF1G (eukaryotic translation elongation factor 1 gamma)
- DLC1 (DLC1 Rho GTPase activating protein)
- ITGAV (integrin subunit alpha V)
- VCL (vinculin)
- CRIM1 (cysteine rich transmembrane BMP regulator 1)
- ASPH (aspartate beta-hydroxylase)
- SMURF2 (SMAD specific E3 ubiquitin protein ligase 2)
- APLP2 (amyloid beta precursor like protein 2)
- ATXN1 (ataxin 1)
- FLNB (filamin B)
- EEF2 (eukaryotic translation elongation factor 2)
- FAM107B (family with sequence similarity 107 member B)
- LIMS1 (LIM zinc finger domain containing 1)
- SRGAP1 (SLIT-ROBO Rho GTPase activating protein 1)
- TRIO (trio Rho guanine nucleotide exchange factor)
- PDLIM5 (PDZ and LIM domain 5)
- DST (dystonin)
- UBR4 (ubiquitin protein ligase E3 component n-recognin 4)
- PAWR (pro-apoptotic WT1 regulator)
- CCNL1 (cyclin L1)
- BCL2L1 (BCL2 like 1)
- FAT1 (FAT atypical cadherin 1)
- IGF2BP2 (insulin like growth factor 2 mRNA binding protein 2)
- ARIH1 (ariadne RBR E3 ubiquitin protein ligase 1)
- AGAP1 (ArfGAP with GTPase domain, ankyrin repeat and PH domain 1)
- ZFAND3 (zinc finger AN1-type containing 3)
- SVIL (supervillin)
- PICALM (phosphatidylinositol binding clathrin assembly protein)
- FNDC3B (fibronectin type III domain containing 3B)
- ANXA5 (annexin A5)
- PLCB1 (phospholipase C beta 1)
- HIVEP2 (HIVEP zinc finger 2)
- DTNA (dystrobrevin alpha)
- HMGA1 (high mobility group AT-hook 1)
- ANKRD11 (ankyrin repeat domain 11)
- FTH1 (ferritin heavy chain 1)
- PSME4 (proteasome activator subunit 4)
- TNS1 (tensin 1)
- SLC20A2 (solute carrier family 20 member 2)
- NPAS2 (neuronal PAS domain protein 2)
- NFAT5 (nuclear factor of activated T cells 5)
- SIK3 (SIK family kinase 3)
- MYO1B (myosin IB)
- AFF1 (ALF transcription elongation factor 1)
- GRB10 (growth factor receptor bound protein 10)
- ARHGAP9 (Rho GTPase activating protein 9)
- HERC4 (HECT and RLD domain containing E3 ubiquitin protein ligase 4)
- DIAPH1 (diaphanous related formin 1)
- TGFBI (transforming growth factor beta induced)
- MACF1 (microtubule actin crosslinking factor 1)
- ENAH (ENAH actin regulator)
- DOCK4 (dedicator of cytokinesis 4)
- LDHA (lactate dehydrogenase A)
- TF (transferrin)
- MYH9 (myosin heavy chain 9)
- FOXO1 (forkhead box O1)
- PTBP3 (polypyrimidine tract binding protein 3)
- RPL4 (ribosomal protein L4)
- EPS8 (EGFR pathway substrate 8, signaling adaptor)
- ITCH (itchy E3 ubiquitin protein ligase)
- TBC1D8 (TBC1 domain family member 8)
- CPEB4 (cytoplasmic polyadenylation element binding protein 4)
- GBE1 (1,4-alpha-glucan branching enzyme 1)
- VEGFA (vascular endothelial growth factor A)
- LPP (LIM domain containing preferred translocation partner in lipoma)
- WNK1 (WNK lysine deficient protein kinase 1)
- ZMIZ1 (zinc finger MIZ-type containing 1)
- USP34 (ubiquitin specific peptidase 34)
- GMDS (GDP-mannose 4,6-dehydratase)
- TRIM24 (tripartite motif containing 24)
- ARHGAP21 (Rho GTPase activating protein 21)
- EXT1 (exostosin glycosyltransferase 1)
- ABTB2 (ankyrin repeat and BTB domain containing 2)
- FERMT2 (FERM domain containing kindlin 2)
- ASAP1 (ArfGAP with SH3 domain, ankyrin repeat and PH domain 1)
- CAPZB (capping actin protein of muscle Z-line subunit beta)
- NEDD4L (NEDD4 like E3 ubiquitin protein ligase)
- ANKRD1 (ankyrin repeat domain 1)
- JAG1 (jagged canonical Notch ligand 1)
- CLTC (clathrin heavy chain)
- CSDE1 (cold shock domain containing E1)
- NPTN (neuroplastin)
- SERTAD2 (SERTA domain containing 2)
- NUP58 (nucleoporin 58)
- PLEKHA1 (pleckstrin homology domain containing A1)
- KPNA4 (karyopherin subunit alpha 4)
- LAMC1 (laminin subunit gamma 1)
- SH3RF1 (SH3 domain containing ring finger 1)
- FLNA (filamin A)
- CNOT1 (CCR4-NOT transcription complex subunit 1)
- ARHGEF18 (Rho/Rac guanine nucleotide exchange factor 18)

Decreased expression (100):
TPT1, APOB, ACSL4, RPS8, GPC3, FTL, APOA2, TMSB10, HSP90B1, IGFBP1, RPS24, SERPINA3, ITPR2, RPS12, RPS6, ZMYND8, ELL2, APOE, RPL31, PTMA, NKD1, TRIM26, PEG3, HSPD1, ARL6IP1,
ENO1, LYZ, EHBP1, TIMP1, TM4SF1, RPL37A, RPS19, HSP90AB1, VPS54, RRBP1, DSPP, IER3, RPS27A, NPM1, ATP1B1, PNRC1, MAN1A1, ARFGEF2, MBNL3, ITIH2, RPLP1, RPL34, RPS17, CANX, A2M,
IMMP2L, RPL23, SLC6A14, BPTF, EIF2AK2, AMBP, RPL32, RPL35A, ARL5A, PERP, RNF149, ETFB, RPS5, RPL26, EML4, RPL5, TFPI, RPL19, RPLP2, CP, SLC7A2, SYN3, MATR3, RPS29, NPR2,
SOS1, HNRNPH1, UBE2D2, HLF, SH3GLB1, PDGFB, FABP1, RPL12, NCOA7, TPM4, PLA2G2A, KIAA1217, PDE4D, RPS21, RPS25, B2M, RPLP0, TMEM181, SKP1, PRRC2C, PARP14, MXI1, TMEM51, BPIFB2, MAPK14
